Organism: Homo sapiens
Source: Enrichr library Sciplex Drug Perturbation Signatures 2025
Set type: genes differentially expressed after treatment with a drug or compound
Resource: https://jaspar.elixir.no/

Up-regulated or higher (499):
ABCB10, ABHD2, ABHD5, ABI1, ABL2, ACAP2, ACOX1, ACSM3, ACTG1, ACVR1, ACYP2, AFF1, AFF4, AHCYL1, AHI1, AHNAK, AIFM1, AKAP8, AKIRIN1, ALG8, AMMECR1, ANK1, ANKFY1, ANKRD10, ANKRD11,
ANKRD12, ANKRD13C, ANKRD28, ANLN, ANO10, AP1G1, APBA2, APBB2, APOLD1, APPBP2, ARFIP1, ARHGAP11B, ARID1B, ASAP1, ASH1L, ASH2L, ASPH, ASXL1, ATP11B, ATP11C, ATP1B3, ATP6V1A, AVL9, BCAS3, BCLAF1,
BICRAL, BLOC1S6, BMP2K, BMPR1A, BMPR2, BPTF, BRD4, BSDC1, BSG, BUB1B, CA8, CAND1, CAP1, CBX5, CCDC32, CCDC6, CCSER2, CD2AP, CD53, CD84, CDK19, CDK8, CDKAL1, CELF1, CENPP,
CEP350, CERT1, CHCHD3, CHFR, CHPT1, CLSPN, CLSTN1, CMBL, CMC4, CNOT10, CNOT4, CNOT9, CNTRL, COPA, COPE, CPEB4, CPED1, CPPED1, CR1L, CRPPA, CSNK2A2, CSPP1, CSTPP1, CTCFL, CTDSPL2,
CTSC, CTSD, CUL3, CUX1, CYP20A1, DAPK1, DAPP1, DCAF6, DCAF7, DDX59, DENND4A, DENND5A, DGKH, DHTKD1, DIAPH3, DLG1, DMXL1, DNAJC6, DNASE1, DNASE2, DNM2, DNMBP, DPH6, DRAM2, DYNC2I1,
EIF3I, EIF4G2, ELP4, EMC3, EPB41, EPRS1, EVI5, EVL, EXT1, EYA3, EZR, FAM117A, FAM178B, FAM20B, FANCA, FANCI, FAU, FBXL17, FBXL20, FBXW2, FHIT, FLOT1, FN1, FNBP1, FNIP2,
FOXO3, FOXP1, FTH1, FTL, FZR1, GALK2, GALNT11, GANAB, GARRE1, GATAD2B, GDE1, GDF15, GFRA1, GLO1, GMEB1, GNAI3, GOLGA2, GOLGA4, GON4L, GPC6, GPHRA, GRB2, GTF3A, HBA1, HBE1,
HBG1, HBG2, HERC1, HIBADH, HMBS, HNRNPF, HNRNPH1, HS2ST1, IGF1, IGF1R, IGF2BP3, IPO9, IQGAP2, ITCH, KCNK1, KCTD11, KCTD20, KDM2A, KDM2B, KDM6A, KEL, KIAA0232, KIAA1191, KIF13A, KIF1B,
KIF2A, KLHL18, KMT2A, KRT18, KRT19, KRT8, LARGE1, LARP4B, LASP1, LDLRAD3, LGALS8, LGR4, LMNA, LOC112694756, LPCAT2, LPIN2, LRCH3, LRIF1, LRP1B, LYN, LYPLA1, MACROH2A1, MAN1A1, MAP2K1, MAP2K5,
MAP3K2, MAP4, MAP7, MAPK1, MAPK8IP3, MAPKAP1, MAPKAPK2, MAST2, MAU2, MBOAT7, MCM7, MDC1, MECP2, MED13, MEF2A, MEIS2, MELK, MIB1, MICAL2, MITF, MLLT10, MMAB, MMP24OS, MOB1B, MOB3B,
MON2, MORC3, MORF4L2, MOSMO, MRPL13, MTFR1, MYBL2, MYCBP2, MYH9, MYLIP, MYO18B, MYT1, N4BP1, N4BP2L2, NCAPG2, NCOA1, NCOA3, NCOA7, NDUFS5, NFIA, NIPBL, NMU, NOP58, NQO1, NR6A1,
NRIP1, NSD2, NSD3, NSMCE2, NSUN6, NT5DC3, NUP160, NVL, OAZ2, ODR4, OGA, ORAI2, PABPC1, PARP4, PAXIP1, PCMT1, PCSK6, PDE7A, PDLIM5, PEAK1, PHIP, PHLPP1, PHTF2, PIAS1, PIP4K2A,
PIP5K1C, PKP4, PMEPA1, POTEF, PPP2R5C, PPP3CC, PRAME, PRIM2, PRKACB, PRKAR2A, PRKCA, PRKCB, PRP4K, PRPF40A, PRR11, PSMB7, PSMD4, PTH2R, PTP4A2, PTPN4, PTPRC, PTS, PUM1, RAB11FIP1, RAB27A,
RAB7A, RAB8B, RABGAP1L, RAD21, RAD23A, RAI14, RAPGEF1, RB1CC1, RBM20, RBM26, RBM6, RCSD1, RELN, REV3L, RHBDD1, RHCE, RHD, RHOBTB3, RHOH, RNF111, RNF145, RNF168, RNF217, RNF38, RNF4,
RNGTT, RPL12, RPL13A, RPL15, RPL18, RPL3, RPL32, RPLP0, RPN2, RPS11, RPS21, RPS3, RPS4X, RPS6KA3, RPS6KC1, RPS8, RPS9, RPTOR, RRP12, RUFY2, SACK1A, SAMD4A, SCAF11, SCAMP2, SCMH1,
SEC31A, SEPTIN6, SERINC1, SERP1, SERPINA2, SETD2, SF3B2, SFPQ, SFTPA2, SHLD1, SKIC3, SLC25A37, SLC35E1, SLC39A6, SLC3A2, SLC44A5, SLCO2B1, SMARCA5, SMC4, SMCHD1, SMG6, SNX1, SORCS1, SORT1, SPATS2,
SPC25, SRSF4, SSBP2, STAG2, STAM, STAU2, STK24, STX8, SULF2, TANC2, TBC1D5, TBL1X, TCF7L2, TEC, TEX9, TFAP4, TFF1, TFPI, THOC2, THRB, TLK2, TM9SF3, TMBIM6, TMEM120B, TMEM164,
TMEM87A, TMSB10, TNFRSF1B, TNKS, TNRC6A, TNRC6B, TOP6BL, TOX4, TPM4, TRA2A, TRIM33, TRIM44, TRIM56, TRPS1, TSC22D1, TTC3, TUBD1, TUSC3, TXK, TXN2, TXNIP, UBAP1, UBAP2, UBC, UBE2D3,
UBE2H, UBE2J2, UBE2K, UBE3A, UBE4B, UBTF, UHMK1, UIMC1, UPF1, UPF2, USP47, VAPB, VARS1, VEPH1, VEZT, VIM, VKORC1L1, VPS13B, VPS13D, WARS2, WASL, WDR43, WDR70, WEE1, WWP2,
XIAP, XKR3, XPR1, XRN1, XRRA1, YIPF4, YWHAE, ZBTB20, ZC3H14, ZC3HAV1, ZCCHC7, ZEB2, ZFAND3, ZFAND6, ZNF124, ZNF346, ZNF429, ZNF592, ZNF609, ZNF638, ZNF7, ZRANB2, ZSWIM6, ZZZ3

Down-regulated or lower (500):
ABCB8, ABHD18, ABL1, ACACA, ACLY, ACSL4, ACSS2, ACTN4, ADD3, ADGRV1, ADIPOR2, AFDN, AFG2A, AGAP1, AGO1, AGPAT3, AHDC1, AIG1, AKR1A1, ALDH1A2, ANGPT1, ANKRD17, ANKRD26, ANTXR2, AP3D1,
APLP2, ARHGAP6, ARID4B, ARIH2, ARL15, ARL5A, ARRB1, ATP2A3, ATP2B4, ATP5F1C, ATP6V0A1, ATP6V0E1, ATXN2, ATXN7L1, AUNIP, BAZ1B, BCAT1, BCR, BIN3, BLTP2, BRAF, BRI3BP, BUB1, BZW2, CALU,
CAPN2, CAPRIN1, CAPZA2, CARS1, CBFA2T3, CBL, CCDC57, CCNI, CCT4, CCT7, CCT8, CDC123, CDC27, CDCA2, CDH12, CDIN1, CDK13, CDK6, CDR2, CERS6, CFAP161, CFAP299, CFLAR, CHD4, CHD8,
CHST11, CKB, CLASP2, CLCN7, CLIC2, CLINT1, CLIP2, CLTC, CMIP, CMPK1, CMSS1, CNKSR3, CNOT6, CNTNAP2, COASY, COG5, COMT, COTL1, CPSF1, CREBBP, CRK, CRKL, CRLF3, CRY1, CSNK1A1,
CSNK1D, CTBP2, DARS1, DCAKD, DCHS2, DDX39B, DDX46, DENND1A, DHX34, DHX9, DIAPH1, DLGAP3, DNAJA3, DNAJB6, DNAJC11, DOCK11, DUT, DYNC1H1, ECI1, ECPAS, EEA1, EEF1D, EFTUD2, EHBP1, EIF2B3,
EIF2S2, EIF3H, EIF4B, EIF4E, EIF4G3, EIF5B, ELF2, ELOVL5, ELP6, ENOSF1, EP400, ERI3, ESRRB, ETF1, ETV6, EXOSC1, EXT2, EZH2, FAM120A, FAM135A, FAM168A, FAM193A, FAM222B, FARS2, FASTKD1,
FBXL18, FBXO11, FBXO46, FDFT1, FDPS, FERMT3, FGF13, FKBP15, FOXJ3, FOXK2, GABRE, GDA, GDNF, GEMIN5, GGA2, GIGYF2, GMPR, GNAQ, GNB1, GNGT1, GNPDA1, GPATCH8, GPC5, GPD2, GRAP2,
GRK3, GSE1, H2AC6, H4C8, HADHB, HDAC1, HDAC7, HEATR1, HEATR5B, HELQ, HERPUD2, HMGCR, HMOX2, HNRNPC, HNRNPR, HOOK2, HPCAL1, HSF1, HSP90AA1, HSPA5, HSPA9, HYCC2, IARS1, IBTK, IFT25,
IGF2BP1, ILF2, IMMP2L, INO80, INSIG1, INTS3, INTS6, INTS6L, INTS9, JMJD1C, KANSL1, KARS1, KAT6A, KAZN, KCMF1, KCNQ5, KDM5B, KHDRBS1, KIAA1958, KLHDC10, KTN1, LDLR, LIMA1, LIN9, LMBR1,
LPCAT3, LRBA, LSG1, LUC7L, MACF1, MADD, MAML2, MAN2A1, MAP3K20, MAP3K5, MAPKAPK5, MAPRE2, MBD4, MBD5, MBOAT2, MCAM, MCM3, MCPH1, MDN1, MED13L, MED27, METTL16, METTL8, MFSD11, MIA3,
MNAT1, MOB1A, MPC1, MPV17, MPZL1, MSH2, MSN, MTA3, MTDH, MTG2, MTIF2, MUSK, MVD, MYB, MYDGF, MYO18A, MYO19, MYO1D, MYO3B, MZT2B, NAA25, NAA50, NAP1L1, NAT10, NBAS,
NCOA4, NDC1, NDUFA10, NELFB, NFAT5, NFATC3, NFX1, NLK, NMT1, NOL10, NPLOC4, NPM1, NRDC, NSD1, NSF, NUMB, NUP210, NUP93, ODF2, OGDH, OTUD7B, OXCT1, P2RX1, P4HB, PABPC1L,
PARD3B, PARN, PARP16, PAXBP1, PCDHB16, PCSK7, PDCD11, PDIA3, PDSS2, PELI1, PGPEP1, PHC3, PIK3CB, PLBD2, PLCD1, PLCL1, PMPCA, PNPT1, POC1B, POLA1, POLE, POLR1A, POLR2B, POM121C, PPA1,
PPARGC1B, PPHLN1, PPIA, PPIL2, PPM1G, PPP1R12B, PPP1R9B, PPP2R2A, PPP2R2D, PPP2R5E, PPP6R2, PRDM10, PRKCQ, PRKCSH, PRKDC, PRMT7, PTBP1, PTGER3, PTGES3, PTPN12, PTPN7, PTPRA, PTPRB, PUM2, PUM3,
PUS7, PUS7L, PWWP2A, RAB10, RAB1A, RABEP1, RAD51B, RALY, RB1, RBM19, RBM25, RBM33, RBMX, RC3H1, RCC1, REEP3, RNASE3, RNF8, RPL19, RPLP2, RPRD1A, RRAS2, RSBN1L, RSF1, RTN4,
RYR1, SAFB2, SAMD8, SCAF1, SCARB1, SCFD1, SCN9A, SEC11A, SELENOI, SEMA3A, SEPTIN11, SESN2, SET, SF3B3, SH2B3, SHLD2, SIPA1L3, SKA2, SLAIN2, SLC16A1, SLC1A5, SLC25A21, SLC25A42, SLC2A3, SLC30A5,
SLC31A1, SLC37A3, SLC39A11, SLC7A11, SLC9A1, SMAP2, SMARCA4, SMTN, SMYD3, SNX9, SOS1, SPPL3, SQLE, SQSTM1, SRBD1, SRP72, SRPK1, SRPK2, SSRP1, ST6GAL1, STAT5A, STAT5B, STIL, STRN, STT3A,
STXBP5, SUMO2, TAF4, TAF4B, TANGO6, TAOK1, TAOK3, TBC1D14, TBCD, TCF12, TENT2, TFAM, TFCP2, TFRC, TGOLN2, THADA, TIMM23, TJP1, TMC6, TMCC1, TMEM135, TMEM161A, TMEM230, TMEM33, TMF1,
TNFAIP8, TNPO2, TNPO3, TOP2B, TOP3B, TPM3, TPR, TPST2, TPX2, TRRAP, TSPAN14, TTC7B, TTF2, TUBB, U2SURP, UBA2, UBE2E1, UBE2N, UBE2O, UBE2Z, UBE4A, UBR2, UBR3, UBXN4, UGCG,
UNC13D, UQCRH, USP14, USP32, USP34, USP49, USP5, UTP14A, UTP4, VCL, VPS8, WDR48, WWC2, XRCC2, YARS1, YWHAB, ZBTB11, ZBTB43, ZC3H13, ZCCHC10, ZCCHC8, ZMPSTE24, ZNF207, ZNF394, ZYG11A

Set: K562 RIGOSERTIB 100NM 24H
